GSE142684_2_v_7_prdm16_mouse
Mus musculus (genes given as human orthologs), Harmonizome dataset RummaGEO Gene Perturbation Signatures

e11 wildtype strain c57bl/6 developmental stage embryonic day 11.5 ventricular zone cortical vs e15 prdm16cko strain c57bl/6 prdm16 conditional knockout developmental stage embryonic day 15.5 ventricular zone cortical (RummaGEO, )

Study: GSE142684
Link: https://rummageo.com/term-search?q=GSE142684
Set type: gene perturbation
Association: gene-gene perturbation associations by differential expression of genes across RNA-seq samples from NCBI GEO
Measurement: gene expression by RNA-seq

Increased expression (1349):
ABCA5, ABCA7, ABCC5, ABCC8, ABCG4, ABHD18, ABHD2, ABLIM1, ABLIM3, ABR, ABTB1, ACADSB, ACAP3, ACOX3, ACP2, ACRBP, ACSL6, ADAM19, ADAM22, ADAMTS17, ADAMTS18, ADAP1, ADCK5, ADCY1, ADCYAP1R1,
ADD2, ADGRB3, ADORA1, ADRA2C, ADRB1, AFAP1, AFF3, AGAP2, AGFG1, AGO4, AHDC1, AHI1, AJM1, AK1, AKAP8L, AKT3, ALDH1B1, ALDH1L2, ALDOC, AMER2, AMER3, AMPH, ANAPC2, ANK3, ANKH,
ANKRD12, ANKRD16, ANKRD24, ANKRD34A, ANKRD44, ANKRD6, ANKRD63, ANKS1B, ANKS3, ANKZF1, AP3B2, AP3M2, APBA1, APBB1, APBB2, APBB3, APH1B, APLP1, APTX, ARAF, ARGLU1, ARHGAP33, ARHGEF1, ARHGEF2, ARHGEF25,
ARHGEF4, ARHGEF9, ARK2C, ARL4D, ARMC6, ARMCX1, ARPP21, ARRDC4, ASB1, ASIC1, ASIC2, ASPDH, ASTN1, ATCAY, ATG13, ATG14, ATG4C, ATG9A, ATOSA, ATOSB, ATP11B, ATP1A3, ATP1B1, ATP2B2, ATP2B3,
ATP2B4, ATP6V0A1, ATP8A2, ATP9A, ATXN1, AUTS2, AVL9, B3GALT1, B3GALT2, B3GAT1, B3GAT2, B4GALNT1, B4GALT7, BAIAP2, BBOF1, BBS4, BCAN, BCAS3, BCL11A, BCL11B, BCL2, BCL6, BDH1, BEGAIN, BEND6,
BET1L, BICDL1, BICRAL, BIN1, BLACAT1, BMAL1, BRD9, BRINP1, BRINP2, BROX, BRSK1, BRSK2, BSDC1, BTBD8, C14orf132, C17orf100, C2orf69, C2orf72, C5orf34, CA11, CABP1, CACNA1B, CACNA1C, CACNA1D, CACNA1E,
CACNA1H, CACNA1I, CACNB1, CACNB3, CACNB4, CACNG2, CACNG8, CADM1, CADM3, CADM4, CALCOCO1, CALN1, CAMK1D, CAMK1G, CAMK2B, CAMK2G, CAMK2N1, CAMK4, CAMKK1, CAMKK2, CAMKV, CAMTA1, CAP2, CAPN5, CARMIL2,
CARMIL3, CASK, CASP3, CASTOR2, CBFA2T2, CBFA2T3, CBS, CCDC106, CCDC120, CCDC149, CCDC28A, CCDC39, CCL27, CCL28, CCNL2, CCPG1, CCSER2, CD1D, CD46, CDH10, CDH13, CDH20, CDH8, CDK19, CDK5R1,
CDK6, CDKL2, CDKL3, CDS1, CEACAM16, CELF2, CELF3, CELF4, CELF5, CELF6, CELSR3, CEP170, CEP85L, CHADL, CHGA, CHL1, CHODL, CHRD, CHRM1, CHRNB2, CHST1, CHST10, CHST15, CHUK, CIDEA,
CIRSR, CLASP2, CLCN4, CLCN6, CLIC3, CLIP2, CLIP3, CLMP, CLSTN2, CNIH3, CNNM1, CNRIP1, CNST, CNTN1, CNTN2, CNTNAP4, COL9A3, CPEB3, CPEB4, CPLX1, CPLX2, CPT1C, CREBL2, CREBRF, CRHR1,
CRIM1, CRMP1, CRTC2, CRY2, CRYBB1, CSGALNACT1, CSMD2, CSMD3, CSNK1E, CSRNP2, CTNND2, CTSF, CTTNBP2, CTTNBP2NL, CYGB, CYLD, CYP26B1, CYRIA, CYTH1, DAAM1, DAB1, DBN1, DBNDD1, DCAF4, DCAF6,
DCLK1, DCLK2, DCUN1D3, DCX, DDHD1, DDHD2, DDX55, DENND6B, DGKE, DHX57, DIRAS1, DIRAS2, DISP2, DISP3, DIXDC1, DLG4, DLGAP4, DMTN, DMXL2, DNAAF11, DNAAF8, DNAAF9, DNAI2, DNAJA4, DNAJB5,
DNAJC18, DNAJC28, DNAJC5, DNAJC6, DNASE1L2, DNM3, DOC2B, DOCK9, DOK4, DOK5, DOK6, DOK7, DOP1B, DORIP1, DPF1, DPP10, DPY19L1, DPY19L3, DPYSL3, DPYSL5, DRAXIN, DRC11L, DRD1, DRP2, DSCAM,
DSCAML1, DTX1, DTX3, DUSP15, DYNC1I1, DZIP1, E4F1, EEF1A2, EEF2K, EEIG2, EFNA3, EFR3B, EID2B, EIF4B, ELAPOR1, ELAVL2, ELAVL3, ELAVL4, ELFN2, ELMO1, ELMOD1, EML2, ENC1, ENO2, ENOX1,
ENPP5, ENTR1, EPB41L1, EPC1, EPHA5, EPHB1, EPHB6, EPS15, ERBB4, ERC2, ERLN, ESYT3, EVI5L, EXD2, EXOC2, EXOC6, EXOC6B, EXOC7, EZH1, FAAH, FAIM2, FAM114A2, FAM117B, FAM120B, FAM131A,
FAM131C, FAM13A, FAM161B, FAM163B, FAM168A, FAM20C, FAM217B, FAM227A, FAM234B, FAM32A, FAM78B, FBLL1, FBXL16, FBXL2, FBXL20, FBXL3, FBXO11, FBXO25, FBXO32, FBXO41, FCHO1, FCHSD1, FCHSD2, FGD3, FGF11,
FGF18, FGFR4, FHIP2A, FIBCD1, FIG4, FLAD1, FLOT1, FLRT2, FMNL1, FMNL2, FN3K, FNBP1L, FOSL2, FOXO3, FOXO6, FOXP4, FOXRED2, FRMD3, FRMD4B, FRMD7, FRRS1L, FRS3, FRY, FSD1, GAB2,
GABBR1, GABBR2, GABRA2, GABRA3, GABRB1, GABRB3, GABRG1, GALNT11, GALNT17, GALNT9, GARNL3, GAS7, GBA2, GDA, GDAP1, GDF10, GDPD2, GDPD5, GFPT1, GFRA4, GGT7, GIPR, GLRA2, GMIP, GNAL,
GNAQ, GNAZ, GNG2, GNG7, GOLGA7B, GPATCH2L, GPC2, GPD1L, GPR155, GPR162, GPR176, GPR21, GPR22, GPR26, GPR6, GPR61, GPR85, GPRASP2, GPRIN1, GRAMD1A, GRAMD1B, GRAMD4, GRB14, GRIA1, GRIA2,
GRIA3, GRIA4, GRIK1, GRIK3, GRIN1, GRIN2C, GRIP2, GRIPAP1, GRK3, GSAP, GSG1L, GTPBP2, GUF1, HCN4, HDAC10, HDAC6, HECA, HECTD2, HECTD3, HECW1, HERC3, HID1, HIP1R, HIVEP2, HIVEP3,
HM13, HMG20A, HOMER1, HP1BP3, HPCA, HPCAL4, HR, HRK, HS3ST2, HS3ST4, HS3ST5, HSPA12A, HTR6, HUNK, ICA1L, ID2, IDS, IFNGR2, IGLON5, IGSF21, IGSF3, IL1RAPL1, INF2, INHA, INHBA,
INHBB, INPP1, INPP4A, INPP5F, INPP5K, INSYN2A, IP6K1, IP6K2, IQSEC2, IRGQ, IRS2, ISLR2, ITPK1, ITPRID1, ITSN1, IZUMO4, JAK2, JAKMIP1, JAKMIP3, JAZF1, JMY, JPH3, JPH4, KANSL1L, KCNA2,
KCNA6, KCNB2, KCNC1, KCNC2, KCNC3, KCND1, KCND3, KCNG1, KCNH3, KCNH7, KCNIP3, KCNJ11, KCNJ3, KCNK10, KCNK2, KCNK3, KCNMA1, KCNMB2, KCNN2, KCNN3, KCNQ2, KCNQ3, KCNS2, KCNU1, KCNV1,
KCTD12, KCTD7, KDM4C, KHDRBS2, KIAA0408, KIAA0513, KIAA1549L, KIDINS220, KIF21B, KIF3A, KIF3C, KIF5A, KIF5C, KIFAP3, KIFC2, KIFC3, KIRREL3, KISS1R, KIT, KITLG, KLC1, KLF15, KLF7, KLF8, KLHL24,
KLHL25, KLHL28, KLHL29, KLHL5, KLHL8, KYAT1, L1CAM, LANCL3, LARGE1, LCA5, LDB2, LDB3, LEMD1, LEMD2, LETM2, LGALSL, LGI1, LHX6, LIFR, LIMCH1, LIME1, LIMK2, LINGO1, LMBR1L, LMBRD1,
LMO7, LMTK1, LMTK3, LNX2, LOC728743, LONP2, LONRF1, LONRF2, LPIN1, LRCH1, LRCH2, LRIF1, LRIG2, LRP8, LRPAP1, LRRC20, LRRC24, LRRC4C, LRRC55, LRRC7, LRRC75B, LRRN2, LRRTM1, LRRTM2, LRRTM3,
LRRTM4, LRSAM1, LSM14B, LTBP3, LUC7L, LY6H, LYSMD4, LZTS1, MACO1, MADD, MAFB, MAFK, MAGI2, MAP2, MAP3K12, MAP3K5, MAP4K2, MAP4K3, MAP6, MAP9, MAPK11, MAPK4, MAPK8, MAPK8IP2, MAPK9,
MAPRE2, MAPT, MARCHF1, MARCHF4, MARCHF6, MARK1, MARK4, MAST1, MATCAP1, MATK, MBLAC2, MC4R, MCF2L, MCOLN1, MDGA1, MDGA2, MED24, MEF2A, MEF2C, MEIOSIN, METTL25B, MFSD6, MFSD8, MGAT4C, MGAT5B,
MGLL, MICAL2, MLLT3, MMP17, MMP24, MMP9, MMS19, MPP2, MPPED1, MRAS, MST1R, MTIF2, MTMR1, MTMR6, MTURN, MTUS1, MUS81, MXD4, MYL6B, MYO16, MYT1L, NACAD, NALF1, NANOS1, NAP1L2,
NAPB, NAPG, NAPSA, NATD1, NAV1, NAV2, NAV3, NBEA, NBR1, NCAM1, NCAN, NCK2, NCKAP5, NCOA1, NCOA7, NDNF, NDRG1, NDRG2, NDRG3, NDRG4, NEB, NECAB1, NEDD4L, NELL2, NEO1,
NETO1, NETO2, NEURL1, NEURL1B, NEUROD2, NEXMIF, NFASC, NFE2L3, NFIA, NFIB, NFIC, NFIX, NGEF, NGFR, NHERF4, NICN1, NIN, NIPA1, NIPAL2, NIPAL3, NKAIN2, NLGN1, NLGN2, NLGN3, NMNAT2,
NOL4, NOL4L, NOS1, NOVA2, NPAS1, NPC1, NPDC1, NPR2, NPTX1, NPTXR, NR1D1, NR1D2, NR4A3, NRBP2, NRG1, NRG3, NRP1, NRSN1, NRXN2, NRXN3, NSMF, NTM, NTNG2, NTRK3, NTSR1,
NUAK1, NUB1, NUMBL, NWD1, NXPH2, NYAP1, NYAP2, OCIAD2, ODR4, OGA, OGFOD2, OGT, OLFM2, OLFML2B, ONECUT2, OPCML, OPHN1, OPRL1, ORAI2, OSBPL5, OSBPL7, OSBPL8, OTOF, OTUB2, P2RX2,
P2RX6, P3H3, PABPC1L, PACC1, PACSIN1, PAG1, PAK1, PAK5, PAK6, PANK4, PANX1, PAQR8, PAQR9, PAXBP1, PC, PCDH7, PCDH8, PCDH9, PCDHA12, PCDHA7, PCDHB14, PCDHB15, PCGF6, PCMTD1, PCMTD2,
PCNX2, PCYT1B, PDE10A, PDE11A, PDE1B, PDE4A, PDE4B, PDE4D, PDE9A, PDLIM3, PDZD2, PDZD4, PDZD7, PDZRN3, PELI1, PELI3, PER2, PEX5, PFKFB2, PFKFB4, PFKM, PGLYRP1, PHACTR1, PHACTR3, PHF1,
PHF20L1, PHF21B, PHF24, PIANP, PICK1, PIGR, PIK3C2G, PIK3C3, PIK3CD, PIK3IP1, PIK3R1, PIK3R3, PITPNC1, PITPNM3, PJA2, PLA2G4E, PLCB1, PLCB2, PLCL1, PLEKHA1, PLEKHA6, PLEKHD1, PLPPR1, PLPPR2, PLPPR3,
PLXNA2, PLXNA3, PLXNA4, PMEPA1, PNCK, PNLIPRP1, PNMA2, PNMA3, PNPLA8, POC5, PODN, PODXL2, PORCN, POU2F2, POU3F3, POU6F1, PPFIA2, PPFIA3, PPFIA4, PPIP5K1, PPM1E, PPM1K, PPP1R13B, PPP1R14C, PPP1R16B,
PPP1R1B, PPP1R9B, PPP2R2B, PPP2R2C, PPP2R3A, PPP2R5B, PPP6R2, PRDM8, PRICKLE1, PRICKLE2, PRKAA2, PRKACB, PRKAR1B, PRKAR2B, PRKCA, PRKCD, PRKCE, PRKCZ, PRPF40B, PRR18, PRRT1, PSD, PSD2, PTPDC1, PTPRD,
PTPRE, PTPRN2, PTPRO, PTPRZ1, QSOX1, R3HDM2, RAB11FIP5, RAB3C, RAB3D, RAB6B, RAB9B, RABGAP1L, RADIL, RALGDS, RALGPS1, RALGPS2, RALYL, RAP1GAP2, RAPGEF4, RAPGEF5, RAPGEFL1, RASGEF1B, RASGRF1, RASL10B, RBFOX1,
RBFOX2, RBFOX3, RBM12B, RBM24, RBM5, REEP1, REEP2, RELCH, RELL2, RELN, REPS2, RGS17, RGS4, RGS6, RGS7BP, RHBDF1, RHEBL1, RHOV, RIC8A, RIMBP2, RIMKLA, RIMS1, RIPOR1, RNASEL, RNF112,
RNF130, RNF157, RNF182, RNF215, RNF41, RNFT2, RNMT, ROBO2, RPH3A, RPS6KA5, RSRP1, RTN2, RTN4R, RTN4RL2, RUFY2, RUFY3, RUNDC3A, RUNX1T1, RUSC1, RUSC2, RYR1, RYR3, SAMD14, SAMD8, SANBR,
SARM1, SATB2, SBK1, SBSN, SCAMP1, SCAMP5, SCAPER, SCN2A, SCN3A, SCN3B, SCN8A, SCRG1, SCRT1, SDC3, SEMA3F, SEMA4F, SEMA4G, SEMA6B, SEMA6C, SEMA6D, SEMA7A, SENP7, SEPTIN3, SEPTIN5, SERINC1,
SERINC5, SERPINI1, SESTD1, SEZ6, SEZ6L, SEZ6L2, SFRP4, SFXN2, SGIP1, SGTB, SH2D4B, SH2D5, SH3BGRL2, SH3BP5, SH3GL2, SH3GLB2, SH3KBP1, SH3RF3, SHANK1, SHD, SHISA6, SHISA7, SHISA9, SHKBP1, SHTN1,
SIPA1L2, SIRT4, SLA, SLC14A1, SLC16A7, SLC17A7, SLC1A1, SLC22A17, SLC25A19, SLC25A27, SLC25A42, SLC27A1, SLC2A6, SLC30A10, SLC35A5, SLC35F1, SLC36A4, SLC38A3, SLC38A5, SLC39A2, SLC44A5, SLC51B, SLC66A2, SLC6A15, SLC6A17,
SLC6A7, SLC7A14, SLC7A4, SLC8A1, SLC8A2, SLC8A3, SLC9A2, SLC9A6, SLCO1C1, SLIT3, SLITRK1, SLITRK3, SMARCA2, SMARCD3, SMIM17, SMPD3, SNAP25, SNAP91, SNCB, SNPH, SNURF, SNX22, SOBP, SORBS2, SOX4,
SOX5, SOX8, SPARCL1, SPATA3, SPIRE2, SPNS2, SPOCK1, SPOCK2, SPRN, SPRY2, SPRYD3, SPTAN1, SRCIN1, SRGAP1, SRPK2, SRRM3, SRRM4, SRSF12, SS18L1, SSH3, SST, SSTR2, SSTR3, ST3GAL1, ST6GAL1,
ST8SIA1, ST8SIA2, ST8SIA3, STAC2, STAT2, STK32B, STK36, STOML1, STRIP1, STUM, STX16, STX1A, STX1B, STX6, STXBP1, STXBP2, SULT4A1, SUN2, SV2A, SV2B, SVOP, SYBU, SYN1, SYNDIG1L, SYNGR1,
SYNGR3, SYNJ1, SYP, SYT1, SYT16, SYT3, SYT5, SYT6, TANC2, TAOK3, TBC1D14, TBC1D17, TBC1D23, TBC1D24, TBC1D30, TBC1D8, TCAF1, TCF25, TCF7L2, TECPR1, TEF, TEX2, THRA, THRB, TIA1,
TIAM2, TLCD3B, TLE2, TMC4, TMCC1, TMEM106B, TMEM108, TMEM120B, TMEM121B, TMEM132B, TMEM145, TMEM150A, TMEM150C, TMEM151B, TMEM169, TMEM170B, TMEM178B, TMEM181, TMEM184C, TMEM198, TMEM229B, TMEM240, TMEM25, TMEM44, TMEM50B,
TMEM63B, TMEM63C, TMEM74, TMEM8B, TMTC1, TMTC2, TMX4, TNIK, TOM1L2, TOP6BL, TP53I11, TP53INP1, TPRG1, TRAFD1, TRAK1, TRAK2, TRAPPC9, TRIM17, TRIM2, TRIM23, TRIM3, TRIM32, TRIM46, TRIM67, TRIM9,
TRMU, TRNP1, TRPC4, TSGA10, TSHZ3, TSPAN11, TSPYL2, TSPYL4, TTC28, TTC39B, TTC9, TUB, TUBB2A, TUBB4A, TVP23A, TXNDC16, UBALD1, UBP1, UBXN11, UCKL1, ULK1, ULK2, ULK3, UNC13A, UNC5A,
UNC5D, UNC79, USP22, USP27X, USP29, USP33, USP35, UST, VASH2, VEZT, VIPR1, VLDLR, VPS11, VPS26B, VPS33B, VPS37B, VPS39, VPS41, VRK1, VSNL1, VWA3A, WASF1, WDR13, WDR17, WDR44,
WDR47, WHR1, WSB1, WSB2, XPR1, YDJC, YPEL1, YPEL2, ZBTB18, ZBTB38, ZC3H6, ZC3H7A, ZDHHC14, ZDHHC17, ZDHHC22, ZDHHC9, ZEB2, ZER1, ZFAND2A, ZFP2, ZFP28, ZFP57, ZFP90, ZFPM2, ZFR2,
ZFTA, ZFYVE1, ZFYVE27, ZFYVE28, ZMYM3, ZNF174, ZNF18, ZNF182, ZNF235, ZNF341, ZNF354B, ZNF558, ZNF579, ZNF583, ZNF653, ZNF692, ZNF703, ZNF711, ZNF8, ZNF804A, ZNF821, ZNRF1, ZNRF2, ZSCAN2
